Organism: Mus musculus
Source: Enrichr library RNAseq Automatic GEO Signatures Mouse
Set type: genes differentially expressed between conditions of a GEO RNA-seq study

Up-regulated or higher (250):
Olfm1, Anxa5, Rigi, Col1a1, Qsox1, Npc2, Thsd4, Rpn2, Prickle2, Gns, Bgn, Por, Igkv13-85, Tmod2, Tmem176a, Chpf, Nell2, Abcg1, Lpp, Rftn2, Man2b2, Ctsa, Copa, Hhip, Tcf21,
Gm2a, Clptm1, Ly6a, Prnp, Fn1, Galns, Thbs2, Fbln1, Gabra3, Lamb2, Ubl7, App, Pcolce, Ganab, Sdc3, Abat, Igkv6-25, Lbp, Col3a1, Palld, Pros1, Ndp, Parva, Hpse, Gm7336,
Stt3a, Ildr2, Slc7a7, Canx, Exoc6b, Gpx3, Prss35, Plbd2, Wnt5b, Msn, Tgm2, Rtn1, Atp6ap1, Fkbp10, Aebp1, Plxdc2, Wfikkn2, Ctsb, Tnfsf12, Nid1, Sec24d, Crispld2, Grn, Egflam, Slc16a10,
Serpinh1, Igkc, Anxa6, Itih5, Cercam, Eno1, Capns1, Avpr1a, Vim, Axl, Cldn1, Snd1, Islr, Adamts2, Antxr2, Steap3, Manba, Cnp, Prelp, Calcrl, Rtl6, Podn, Loxl2, Aldh2, Sox5,
Kdelr3, Gusb, Robo2, HIST1H2AP, Slc29a3, Plcl1, Pycr1, Cpz, Cotl1, Ctsz, Col6a1, Lclat1, Pi16, Serpina3n, Cnpy3, Prdm6, Mmp2, Pla1a, Pld3, Col4a1, Tcf4, Pam, Rbp4, Rnf152, Tmem43,
Neo1, Hexa, Lrp10, Ccn1, Myadm, Cadm3, Degs1, Fcrl2, Txndc5, Aldh1a2, Sorcs2, F2r, Pcdhb2, Clip3, Mrc2, Ecm1, Tnfrsf23, Dpp7, Pla2g15, Shisa5, Cd74, P4hb, H6pd, C2, Abhd2,
Sostdc1, Igkv13-84, C1ra, Tgfb3, Amotl2, Fxyd5, Psap, Slc7a5, Cfb, Gaa, Crtap, Armh4, Dym, Sfrp1, Tmem98, Emp3, D630003M21Rik, Litaf, Prkcsh, Dpysl2, Fkbp9, Glb1, Cped1, Svep1, Col1a2,
Serpinf1, Dkk3, Klhl13, Ces2g, Ifitm3, Cyp2f2, Slc7a8, Stom, Scara5, Arhgdib, Wnt2, Dact1, Tmem176b, Mab21l2, Lrrc55, Igkv4-57, Bicc1, Aars1, Col5a1, Pdia6, Wnt2b, Gsn, Lamc1, Tcn2, Naglu,
Efemp2, Gpc6, Trf, Scd1, Os9, Lix1l, Pdia3, Rpn1, Mfge8, Aldh18a1, Myh10, LHFP, Pdgfc, Srpx, Ddost, Plekho2, Calr, Col6a2, Col4a2, Sspn, Scpep1, Nbl1, Ctsc, Kif26b, Rpa1,
Calm3, Col8a1, Ggcx, Tapbp, Lgals3bp, Tgfbi, Col16a1, Igfbp6, Mmp19, Sulf2, Serping1, Fcgrt, Htra1, Sparc, Pigt, Ntn1, Flot2, Ror1, Prcp, Fbln5, Sft2d2, Igkv1-135, Etv5, Rcn3, Cand2

Down-regulated or lower (249):
0610030E20Rik, 6820431F20Rik, 9130008F23Rik, Abcc10, Abcc5, AC149090.1, AC152063.15, Acbd4, Acrbp, Adam33, Adamts10, Adrb3, Akap8, Akap8l, Alkbh1, Als2cl, Ankdd1a, Ankrd10, Ankrd16, Ankrd24, Ankrd39, Anks3, Ankzf1, Ap1ar, Apol7b,
Arglu1, Arrdc1, Atf4, Atp8b1, Baiap3, BC005561, Bcl2l2, Bmal2, Brd10, Brd2, Brwd1, Cars2, Ccdc17, Ccdc62, Ccnl1, Ccnl2, Ccnt2, Cd209c, Cenatac, Cep290, Chfr, Chka, Chkb, Clasrp, Clk2,
Col11a2, D5Ertd579e, D930048N14Rik, Ddx17, Dffb, Dmtf1, Doc2g, Dvl1, Dynlt1c, Dzip1l, E4f1, Eml5, Erdr1x, Esco1, Fam193b, Fbxl12, Fbxo5, Fbxo9, Fgfr3, Fnbp4, Fubp1, Gabbr1, Gata3os, Gata3un, Ggnbp1,
Gigyf1, Gm14391, Gm17131, Gm20605, Gm21092, Gm2897, Gm3636, GM42688, Gm6483, Golga1, Gpc2, Gstm6, Gtpbp2, Ppox, Hnrnph1, Hook2, Hoxa3, Hoxa5, Hoxb3, Hoxb6, Hoxd4, Hpx, Id1, Ikbke, Ikzf2,
Inpp4a, Ints6l, Iqank1, Jag2, Jmjd6, Kctd15, Khdc4, Kifc2, Klhdc8b, Klhl17, Kmt5c, Krabd3, Krit1, Lama5, Leng8, Limk2, Lmbr1l, Lmntd2, Lrrc45, Luc7l, Luc7l2, Lyrm9, Mafg, Map4k2, Mapk8ip3,
Mau2, Mdm4, Med20, Metap1d, Mettl17, Mettl25b, Mettl28, Mrgbp, Mroh6, Mst1r, Muc2, Myo19, Nktr, Nopchap1, Nxf1, Ocel1, Odf2l, Ogt, Pabpn1, Paxbp1, Pcf11, Pdia2, Per2, Per3, Perm1,
Phf1, Pisd-ps1, Plcd3, Plekhn1, Pnisr, Ppcdc, Ppp1r9a, Ppp4r1l-ps, Prkab2, Prkci, Prpf4b, Pwwp3a, Rai1, Rbm26, Rbm5, Pan2, Rev1, Rgl2, Rgs11, Rhbdl2, Rmc1, Rps6kb2, Rsrp1, Sbno1, Sfi1,
Sfswap, Sh3tc2, Sirt7, Slc25a27, Slc25a37, Slc2a4rg-ps, Slc4a3, Slc7a6, Slx1b, Smg1, Smg5, Snapc3, Snhg11, Snrnp70, Sp110-ps1, Spaca6, Srek1, Srpk1, Srsf11, Srsf2, Srsf5, Srsf6, Stx16, Sugp2, Supt20,
Syt8, Taf1a, Tagap1, Tardbp, Tasor, Tatdn2, TAZ, Tcim, Tet2, Tia1, Tle2, Tmem181b-ps, Tmem72, Tmf1, Trim11, Trim68, Ttc14, Ttc6, Ttll10, Ubp1, Uckl1, Usp16, Uvssa, Vegfa, Wdr4,
Wwc1, Ypel2, Ythdc1, Zbtb48, Zc3h11a, Zc3h12a, Zc3h7a, Zcchc7, Zfc3h1, Zfp101, Zfp276, Zfp408, Zfp512b, Zfp57, Zfp638, Zfp641, Zfp692, Zfp950, Zfr2, Zgpat, Zkscan3, Zmym6, Znrf1, Zscan26

Set: Osteomodulin Arginine-Rich Controling Egf GSE144295 2
Study: GSE144295
